Gene set: CRCGN011_HEPG2_24H:K18
Species: Homo sapiens
Database: Harmonizome dataset Carcinogenome Chemical Perturbation Carcinogenicity Signatures
Description: isopropyl-n-(3-chloro?phenyl)carbamate 1.24 um perturbation at 24 h in HEPG2 (Carcinogenome)
Set type: small molecule perturbation
Association: gene-small molecule perturbation associations by differential expression of gene following small molecule perturbation
Measurement: gene expression by L1000 assay

Increased expression (24):
PLS1, CCDC92, NUDT9, LCN2, INPP4B, ABCC5, CSK, DYNLT3, RELB, EVL, ATP11B, GARRE1, VGLL4, NMU, TREM1, COL11A1, IKBKE, PMM2, PYCR1, NUAK1, POMZP3, DDIT4, SOD3, BPIFA1

Decreased expression (18):
- TRIB3 (tribbles pseudokinase 3)
- GDF15 (growth differentiation factor 15)
- TSPAN4 (tetraspanin 4)
- DNM1L (dynamin 1L)
- CNDP2 (carnosine dipeptidase 2)
- B4GAT1 (beta-1,4-glucuronyltransferase 1)
- NISCH (nischarin)
- RPS4Y1 (ribosomal protein S4 Y-linked 1)
- MAPK13 (mitogen-activated protein kinase 13)
- CD320 (CD320 molecule)
- TM9SF3 (transmembrane 9 superfamily member 3)
- OXA1L (OXA1L mitochondrial inner membrane insertase)
- CPNE3 (copine 3)
- RGS2 (regulator of G protein signaling 2)
- VDAC1 (voltage dependent anion channel 1)
- NRIP1 (nuclear receptor interacting protein 1)
- DERA (deoxyribose-phosphate aldolase)
- PWP1 (PWP1 homolog, endonuclein)
